Organism: Mus musculus
Source: Enrichr library Disease Perturbations from GEO
Set type: genes differentially expressed in disease samples or models against controls
Resource: http://www.ncbi.nlm.nih.gov/geo/

Up-regulated or higher (412):
1200015M12Rik, 1810009J06Rik, 3930401B19Rik, Aars1, Actb, Actg1, Actn1, Actn4, ADSS, Ago2, Aldh18a1, Anp32b, Anxa3, Anxa5, Apex1, Arf6, Arhgdia, Arhgdig, Arhgef18, Arpc2, Asns, Atf3, Atf4, Atf5, Atp2a2,
Atp6ap2, Atp6v1b2, Baiap2l1, BC094435, Bckdk, Bcl2l1, Bglap2, Bhlhe40, Brd2, Btg1, Btg2, Cables1, Calm2, Carhsp1, Ccdc71l, Ccnl1, Cd24a, Cd9, Cdc42ep5, Cdcp1, Cdh1, Cdkn1a, Ceacam1, Cebpa, Cebpb,
Cebpd, Cep85, Cfl1, Chac1, Chic2, Chka, Chmp4b, Cldn7, Clic1, Clic4, Clptm1l, Clta, Cltc, Clu, Cnih1, Cnppd1, Coq8b, Cpa1, Crb3, Csrp1, Cstb, Ctbp1, Ctdp1, Cth, Ctsb,
Ctsc, Ctsl, Cuzd1, Cystm1, Ddit4, Ddx3x, Ddx5, Dennd11, Desi2, Dgkz, Dhx15, Dsp, Dstn, Dusp1, Dusp16, Dync1li1, Dynll1, E430024C06RIK, Edem2, Eef1a1, Eef2, Efhd2, Egr1, Eif1, Eif2s2,
Eif3c, Eif3d, Eif3f, Eif3g, Eif3j1, Eif4a1, Eif4ebp1, Eif4h, Eif5, Eif5a, Eif6, Ell2, Epcam, Eppk1, Eps8l2, Erdr1x, Errfi1, Esyt1, Ets2, Fabp5, Fbxw11, Fdx1, Fermt2, Fgf21, Fjx1,
Fkbp1a, Flnb, Fos, Foxa3, Fpgs, Frat2, Ftl1, Furin, Gabarapl1, Gadd45b, Gars1, Gcat, Gch1, Gclc, Ghitm, Gjb2, Cycs, Gm10268, Gm11702, Gm12191, Gm13363, Gm19579, Gm3150, Gm3579, GM3601,
Gm5526, Gm6756, Gm6788, Gm7334, Gm8096, Gnai3, Got1, Gpcpd1, Grb10, Gtpbp2, H3f3b, Hacd1, Hax1, Hbegf, Herpud1, Hid1, Hipk2, Hmga1b, Hnrnpu, Hsd3b7, Hsp90aa1, Hsp90ab1, Hspa1b, Hspa4l, Hspa5,
Hspa8, Hspa9, Hspb1, Hspb8, Hspd1, Iars1, Ier2, Ier3, Ier5, Ifrd1, Ins1, Ins2, Iqgap1, Itga6, Jun, Junb, Jund, Jup, Kdm5b, Kel, Klf10, Klf4, Klf6, Klf9, Krt18,
Krt19, Krt8, Lamp1, Lap3, Ldha, Lif, Lnx2, LOC100044627, LOC100503055, LOC630855, Lrrc59, Lrrfip1, Lrrfip2, Ly6a, M6pr, Map2k3, Map3k5, Marchf5, Marchf7, Mat1a, Mat2a, Mcfd2, Mcl1, Mdfic, Mdh2,
Mfsd6l, Mid1ip1, Mgat1, Morc4, Morf4l2, Mt1, Mt2, Mthfd2, Myh9, Myl12a, Myo1c, Myo1d, Naca, Nars1, Ndrg1, Neat1, Nek7, Nfe2l2, Nfil3, Nfyb, Ngly1, Nhsl3, Noct, Myc, Arc, Nop58,
Nrbf2, Nrip1, Nt5dc3, Nudt22, Nudt4, Nupr1, Ocln, Odc1, Oga, Osbpl2, Oser1, Osmr, Pacsin2, Pcbp1, Pck2, Pdcd6, Pdlim1, Pfn1, Pgk1, Phc2, Phf10, Phgdh, Phlda1, Picalm, Pim3,
Plagl1, Plin2, Plp2, Pnrc1, Ppa1, Ppia, Ppp1r15a, Ppp1r15b, Ppp2ca, Ppp2r1a, Pprc1, Ppt2, Psat1, Psmd8, Ptbp1, Ptf1a, Ptma, Ptp4a1, Lars1, Puf60, Pvr, Pycr1, RAB1, Rabac1, Ralgds,
Ran, Rap1b, Rap1gap, Rars1, Rbbp7, Rcan1, Rchy1, Rela, Rgs2, Rheb, Rhob, Rnf11, Zfp36, Rnh1, Rnpepl1, Rpl10a, Rpl12, Rpl13, Rpl22l1, Rpl36al, Rpl8, Rpl9, Rplp0, Rps11, Rps2,
Rps3a1, Rps6ka2, Rps8, Rras2, Rrbp1, Rtn4, S100a11, Sars1, Sat1, Sdcbp, Sel1l3, Serpinb1a, Serpinb6a, Sesn2, Sft2d2, Spp1, Slc1a5, Slc25a3, Slc35f5, Slc38a1, Slc38a2, Slc39a7, Slc3a2, Slc41a1, Slc7a11,
Slc7a3, Slc7a5, Smim3, Snhg6, Snx10, Snx17, Socs2, Socs3, Sphk1, Spink1, Spint1, Sqstm1, Srm, Srp54a, Srxn1, St14, Stard10, Stat3, Stbd1, Stc2, Sun2, Tac1, Tacc2, Tagln2, Tars1,
Tbrg1, Tes, Tgif1, Tjp1, Tjp2, Tmsb10, Tmsb4x, Tnfrsf12a, Tnfrsf1a, Tpm4, Tprg1l, Trabd, Trib3, Trp53inp1, Tsc22d1, Tuba1b, Tuba4a, Tubb6, Txn1, Uba3, Ubald2, Ubc, Ube2z, Uqcrc1, Usp36,
Vegfa, Vmp1, Wsb2, Xbp1, Ybx3, Ypel3, Ywhag, Ywhah, Zfp36l1, Zfp703, Zyx

Down-regulated or lower (188):
1200016E24RIK, Acadsb, Adk, Ahcy, Ak3, Aldh1a7, Amd1, Ap3s1, Appl2, Por, Asnsd1, Atp5mf, Atp5pf, AY036118, Azin1, Bhlha15, C4b, Calr, Cpb1, Cckar, Ccpg1, Cel, Cela1, Cela2a, Cela3b,
Chchd2, Chmp5, Cldn10, Clps, Col3a1, Cox7a2, Cpa2, Ctrb1, Ctrc, Ctrl, Cyb5a, D17H6S56E-5, Defa-rs2, Dmbt1, Eef1g, Eif2b1, Eif4a2, Ero1a, Ero1b, Etfb, Fbxo31, Fkbp5, Fth1, Gabarap, Gadd45g,
Gal, Gatm, Gcg, Ggh, Ggta1, Gm10335, Gm12481, Gm13430, GM19558, Gm4076, Gm5805, Gnmt, Gp2, Gpam, Gstm2, Gucd1, H1f0, H1f2, H3f5, Hba-a2, Hbb-b1, Hibadh, Hmgcs2, Hp1bp3, Dap,
Igkj1, Itih4, Itprid2, Ivd, Ivns1abp, Jchain, Kdelr1, Klf15, Klk1, Klk1b11, Klk1b24, Klk1b4, Klk1b5, Klk1b9, Larp1, LOC100048552, LOC100503721, Magt1, Man2a1, Map1lc3b, Mrfap1, Msrb1, Muc1, Nbr1, Ndufa3,
Ndufb7, Ostc, Oxt, P4hb, Pah, Pdcd4, Pdia3, Pnlip, Pnliprp1, Pnliprp2, Ppib, Prdx4, Prss1, Prss2, Prss3, Prss3b, Psenen, Rack1, Reg1, Reg2, Reg3a, Reg3b, Reg3d, Reg3g, Retreg1,
Rhoq, Rnase1, Rnase4, Rpl13a, Rpl23, Rpl26, Rpl31-ps12, Rpl38, Rpl39, Rpl4, Rpl41, Rps12, Rps14, Rps16-ps2, Rps23, Rps24, Rps27a, Rps27l, Rps3, Rps6-ps4, Sdhb, Sec61b, Sec62, Sel1l, Selenof,
Selenop, Sephs2, Serinc3, Serp1, Serpini2, Sesn1, Sgk1, Slc7a8, Smim14, Snrpn, Sostdc1, Sparc, Spcs2, Spcs3, Sptssa, Srsf6, Ssr3, Stard7, Sugp1, Sycn, Tent5c, Tm9sf2, Tm9sf3, Tmed11, Tmed2,
Tmed6, Tmem131, Tmem184a, Tob1, Tpt1, Tram1, Try5, Ube2f, Upp2, Vdac2, Vkorc1, Vti1b, Zg16

Gene set: Acute pancreatitis C0001339 mouse GSE3644 sample 376
Study: GSE3644
